Organism: Homo sapiens
Source: Harmonizome dataset CMAP Signatures of Differentially Expressed Genes for Small Molecules
Set type: small molecule perturbation
Association: gene-small molecule associations by differential expression of gene following small molecule perturbation
Measurement: gene expression by microarray

Increased expression (100):
ACAN, AFF4, ALDOB, ANGPTL2, ANXA10, APBB2, ARSB, ATXN7L1, BCL11B, BET1L, BRINP3, CACNG4, CALB2, CALML3, CBL, CCDC88A, CCT6B, CDK9, CELP, CEP68, COQ7, CYB561, CYP3A5, DBR1, DDR1-DT,
DENND2A, DMTN, DOK5, DSTYK, DTX2, ECE1, EDIL3, ENOX1, ERAP2, FRMD1, FZR1, GPRIN2, GRIK5, GTF2I, HLA-DPA1, HOXB5, HPS1, IGFBP7, IGHG1, IL33R, INO80D, KCNJ2, KLHL23, KRT6B, KRT8P12,
MAFF, MFN2, MLLT3, MRTFA, MT1M, NEBL, NID1, NPEPL1, NRP2, NT5M, NUMA1, OAZ3, PAK6, PAPPA2, PDLIM7, PHLDB1, PI4K2A, PIP5K1A, POM121L2, PPFIA3, PTCRA, PTK6, PTPRE, RIF1, RNASE2,
RRP12, RYR2, SAFB2, SCD, SEMA6D, SERPINB3, SLC12A4, SLC66A1, SLC6A20, SLN, SNRK, SOS2, SSX3, STAG3, TAOK2, TMEM209, TMSB15A, TRAF3IP2, VPS33A, ZBED4, ZFP30, ZNF174, ZNF276, ZNF37BP, ZNF573

Decreased expression (99):
AP1B1, ASB13, ASB7, ATF7IP2, BATF3, BCKDK, BTF3P12, C1RL, CBX7, CCDC68, CCDC85C, CCNL2, CDH3, CNTNAP3B, CTSD, DAPP1, DENND4A, DOLPP1, EDEM2, EHD3, ERMP1, EVPL, FCHSD2, FGGY, FSD1,
GNL1, GPR176, GRAMD4, H3C2, H3C8, INCENP, IP6K1, IRF9, KDM5C, KRI1, KYAT1, L2HGDH, MED15, MGMT, MICALL2, MUC3B, NBAS, NLGN1, NLRX1, NPM3, NXPH4, OAS3, ORAI3, PACSIN3, PDGFD,
PER3, PIERCE1, PIEZO1, PIGZ, PILRB, PLS1, PPWD1, PRPH, PRR3, PTPN4, PTPN9, RAB33B, RARS1, RHOBTB1, RIGI, RP2, SCAP, SCN1B, SH2D2A, SLC17A5, SLC9A1, SMAD7, SNIP1, SNX24, SOBP,
STBD1, STIM1, STX1A, TAGLN3, TMEM132A, TMEM38B, TNFSF12, TNFSF13, TPK1, TPST1, TRIM68, TRPC4AP, TTC23, TTC31, TUBG2, UVRAG, VEGFB, VPS8, WDR44, ZBTB48, ZNF324, ZNF358, ZNF442, ZNF629

Set: chlorpropamide-6291
